BW-B70C
Homo sapiens, DSigDB

Evidence: expression signature from Connectivity Map microarrays

Down in MCF7 cells (3):
- BRINP3 (BMP/retinoic acid inducible neural specific 3)
- DHRS3 (dehydrogenase/reductase 3)
- FAM30A (family with sequence similarity 30 member A)

Up in MCF7 cells (47):
HERPUD1, EGR1, LRIG1, ISG20, BHLHE40, KLF4, TIPARP, NFIL3, CHAC1, SOX9, CREM, SLC7A11, EPAS1, IER3, GADD45A, ATXN1, VEGFA, DUSP4, PMAIP1, TRIM2, CASP9, GEM, FOS, AKR1C1, ZNF165,
ARFGAP3, MAFF, TNFAIP3, DDIT3, DDIT4, NR4A3, TRIB1, BMERB1, AREG, JUN, PALLD, KLF6, PCK2, DNAJC12, GDF15, AQP3, ATF3, AKAP9, DUSP1, CGA, PHLDA1, AKR1C2
